Set: doxorubicin 31703 human GSE13477 sample 2641
Species: Homo sapiens
Database: Enrichr library Drug Perturbations from GEO
Study: GSE13477
Set type: genes differentially expressed after treatment with a drug or compound
Resource: http://www.ncbi.nlm.nih.gov/geo/

Up-regulated or higher (320):
ACADVL, ACTA2, ACTG1, ADA, ADIRF, AK1, AMZ2, ANXA2, ANXA4, AP3S1, APLP2, APPBP2, ARF3, ARPC2, ARPC3, ASS1, ATOSA, ATOX1, ATP2B1, ATP6AP1, ATP6AP2, ATP6V0C, ATP6V0D1, ATP6V0E1, ATP6V1A,
ATP6V1E1, ATP6V1F, ATP6V1G1, AVPI1, B2M, BAG3, BASP1, BLCAP, BLOC1S2, BLVRB, BMP7, BSG, BTF3, BTG2, BZW1, BZW2, CABYR, CAP1, CCDC3, CCN5, CCNG1, CCS, CD24, CD46, CDH1,
CDH3, CDIPT, CDK2AP2, CDK5RAP3, CDKN1A, CEBPB, CFL1, CIRBP, CLTA, CLTB, CLU, COX7A2, CPSF4, CSNK2B, CST3, CSTA, CTSL, CTSV, DBI, DCXR, DDB2, DDIT4, DDOST, DDR1, DDX5,
DECR1, DKK1, DPM1, DPYSL4, DRAP1, DSP, DYNLL1, DYNLT1, ECH1, EEF1D, EEF2, EI24, EIF2B2, EIF3H, EIF4H, EPHB4, EPHX1, EPPK1, ESRP1, ESYT2, FBXO22, FDXR, FGFR3, FLNA, FSCN1,
FTL, FXYD3, FZD6, G6PD, GABARAPL2, GADD45A, GCH1, GDF15, GHITM, GLO1, GLTP, GM2A, GNAS, GNB2, GPD1L, GPR87, GRN, GTF2IP1, GUCD1, GYG1, H19, H2AC19, H2BC12, H2BC21, H3-3B,
H3P6, HADHB, HIF1A, HLA-C, HRAS, HSPB1, ID2, IDH2, IER2, IER5, IFI30, IKBIP, IRF2BPL, ISCU, ISG15, ITGAV, ITM2B, JUP, KDM5B, KIAA1191, KIFC2, KLF10, KLHDC2, KRT80, KYNU,
LAMP1, LAP3, LIMK2, LOC728825, LRATD2, LRPAP1, LRRC47, LSR, MAFB, MAGED2, MALAT1, MAP1LC3B, MARVELD2, MATN2, MDK, MGAT4B, MIMS2, MKNK2, MLEC, MLF2, MOAP1, MORC4, MRPL33, MRPL36, MRPL53,
MT-CO3, MT-ND2, MT-ND3, MTPN, MYL12A, MYL12B, NADSYN1, NANOS1, NCOA4, NDUFB1, NEAT1, NEU1, NINJ1, NMB, NMD3, NOPCHAP1, NPTN, NQO1, OAT, OCIAD2, ODC1, ORMDL2, OST4, PABPC3, PADI3,
PAPSS2, PCNA, PFDN4, PHLDA2, PHYH, PI4KAP2, PKD1P1, PLK2, PNPO, PNRC1, POLR2H, POLR2J, POLR2L, POM121C, PPDPF, PPM1D, PPP2CB, PRDX6, PRICKLE2, PRKAR1A, PRODH, PRR13, PSAP, PSG6, PSG9,
PSMA6, PSMB4, PSMD8, PSME2, PTP4A1, PTPRO, PTTG1IP, RAB10, RAB1A, RAB24, RAB6A, RAD51C, RALGDS, RAP1B, RFK, RGS16, RHBDD2, RHOC, RHOD, RNASEK, RNPEP, RPL29, RPL39, RPS13, RPS27L,
RPS4X, RRAGA, RRM2B, RTL8C, RTRAF, S100A10, S100A11, S100P, SAC3D1, SAT1, SDC1, SDHA, SDHAP1, SEC31A, SEC61A1, SEPTIN9, SERINC5, SESN1, SFN, SGPP1, SLC3A2, SLC7A5, SNX2, SPPL2A, SPTSSA,
SRSF5, SSR4, STAT3, STOM, SULF2, SURF1, SUSD6, SYTL1, SYTL2, TAF7, TAP1, TAX1BP3, TCEAL4, TFAP2C, TIGAR, TKT, TLCD1, TM7SF2, TMEM59, TNFRSF10B, TOP1, TP53I3, TP53INP1, TRIAP1, TST,
TTC19, TUBB6, UBE2A, UBE2V1, UCP2, UPK2, VAMP8, VPS52, WDR1, WSB1, XPC, YES1, YPEL5, YWHAG, YWHAZ, ZMAT2, ZMAT3, ZNF185, ZNF217, ZSWIM6

Down-regulated or lower (280):
ADI1, AHSA1, ANAPC11, ANP32B, ANP32E, ANXA5, ANXA6, ATAD2, ATIC, ATP5F1A, ATP5F1B, ATP5F1C, ATP5MC2, ATP5MC3, BANF1, BEX3, BOD1, BOLA3, BRIP1, C1QBP, CACYBP, CALM2, CBX1, CBX3, CCNA2,
CCNB1, CCT2, CCT3, CCT5, CDC20, CDK1, CDK4, CDKN3, CEP15, CISD1, CKS1B, CKS2, CLIC1, CMC2, CRABP2, CS, CSE1L, DANCR, DAP3, DBF4, DCPH1, DDX39A, DEK, DHTKD1, DHX15,
DNMT1, DUT, EBPL, EEF1A1P9, EEF1A2, EEIG2, EIF3E, EIF5A, EMP2, ENO1, ESD, ETFB, EXOSC8, FBL, FEN1, FIS1, GAPDH, GARS1, GCSHP5, GET1, GGCT, GINS1, GMNN, GPI, GPX4,
GSTM3, GSTO1, GTF3A, H2AX, H2AZ1, H4C3, HACD3, HAUS1, HDGF, HINT1, HMGB1, HMGB2, HMGN1, HMGN2, HMGN3, HMMR, HNRNPA1L2, HNRNPA2B1, HSP90AA1, HSP90AB1, HSPA9, HSPD1, IARS1, IER3, IFITM2,
IMP4, IRX3, ISOC2, ITGAE, KIF20A, KPNA2, KRT18, KRT19, LDHA, LGALS1, LMNB1, LSM7, MAD2L1, MCM2, MCM3, MCM5, MCM6, MCM7, MELK, MEST, MGST1, MIF, MIR1244-3, MRFAP1, MRPL14,
MRPL15, MRPL17, MRPL3, MT-CO2, MTHFD1, MYBL2, MYC, MYO5C, MZT2A, NCAPG2, NDUFA12, NDUFAB1, NDUFB10, NDUFB3, NDUFB9, NDUFC2, NDUFS2, NDUFS6, NHP2, NME1, NME1-NME2, NONO, NOP58, NPM1, NUCKS1,
NUP107, OAZ1, OSTC, PAFAH1B3, PAICS, PBK, PCLAF, PFKM, PGAM1, PHB1, PLK1, POLD2, POLR2E, POLR2G, POLR2I, PPA1, PPA2, PPIB, PPP1CC, PPT1, PRC1, PRDX2, PRDX3, PRDX4, PRELID1,
PRIM1, PRMT1, PRR11, PSMA4, PSMA7, PSMB1, PSMC3, PSMD14, PTGES3, PTMA, PTMAP5, PTTG1, PUF60, RACGAP1, RAN, RANBP1, RBBP7, REEP5, RFC4, RNASEH2A, RPA3, RPL12, RPL17, RPL18AP3, RPL21,
RPL22L1, RPL3, RPL4, RPL41, RPL8, RPLP0, RPLP0P6, RPS14P3, RPS16, RPS17, RPS2, RPS26, RPS3, RPSA, RRM1, RRM2, RUMY4, RUVBL1, SCD, SEM1, SLC39A6, SLIRP, SNHG16, SNHG6, SNRNP25,
SNRPA, SNRPB, SNRPD2, SNRPD3, SNRPE, SNRPF, SNRPG, SRP9, SRSF1, SRSF2, SRSF3, SRSF9, SSRP1, STARD7, STRA13, SYNGR2, TAGLN2, TALDO1, TBCB, TFF1, TFRC, TK1, TMBIM4, TMEM14A, TMEM14B,
TMEM205, TNNT1, TOMM5, TOMM6, TOP2A, TPD52L1, TPX2, TRA2B, TRIM37, TRIP13, TRMT112, TRMT5, TSPAN13, TUBA1A, TUBA1B, TUBA1C, TUBB, TUBB4B, UBE2C, UBE2S, UBE2T, UHRF1, UNG, UQCRH, VKORC1,
XPOT, YBX1, ZNG1A, ZWILCH, ZWINT
